Organism: Homo sapiens
Source: Enrichr library Sciplex Drug Perturbation Signatures 2025
Set type: genes differentially expressed after treatment with a drug or compound
Resource: https://jaspar.elixir.no/

Up-regulated or higher (500):
AARS1 ABO ACSM3 ACTG1 ACTR3C ACYP2 ADIPOR2 AFG1L AHI1 AIG1 AKAP8L ALDH1L2 ANKRD11 ANKRD28 ANKS1A ANP32A ANTXR2 AOPEP AP1S2 AP3B1 APBA2 ARFGEF1 ARHGAP15 ARHGEF2 ARID2
ARMC8 ASXL2 ATF5 ATP2A3 ATP2B4 ATXN2 ATXN7L1 BAZ1A BAZ1B BCAS3 BCL2L1 BCLAF1 BDP1 BMP2K BRCA1 BRD10 BRWD1 BTBD9 CA8 CADM2 CALN1 CALR CALU CANX CAP1
CAPNS1 CBFB CCAR1 CCDC142 CCT3 CCT7 CD55 CDC42BPA CDC42SE2 CDK5RAP2 CDT1 CENPP CEP170 CEP192 CFAP70 CHCHD3 CHD1L CHST11 CIRBP CLCN6 CLIC1 CLIC4 CLSPN CMIP CNOT4
COA1 COG3 COG5 COG8 COLGALT2 COMMD10 COP1 COPE COX6A1 CPPED1 CPQ CPSF4 CREB3L2 CRK CSNK1A1 CSNK2A2 CST3 CSTPP1 CTPS2 CYFIP2 CYRIB DAZAP1 DCAF1 DCAF7 DCLRE1C
DDX17 DDX56 DGCR2 DIAPH3 DLGAP4 DMGDH DMXL1 DNAJC10 DNAJC5 DNPEP DOCK2 DSTYK DTL DYNC1LI1 EDEM3 EEF2 EIF1 EIF4G3 EP400 EPB41 EPC2 EPRS1 EPS15 ESYT1 EXOC4
EXOC6B EXPH5 FAM193B FANCC FAR1 FARP2 FARS2 FAU FBXL17 FBXW7 FHAD1 FLNC FNDC3B FOXK1 FOXP1 FTO FUS G3BP2 GAB2 GALE GALNT10 GALNT15 GFPT1 GIT2 GLE1
GNB1 GOLT1A GPAT3 GPC5 GPHRA GPR137 GRB10 HAT1 HECTD1 HELZ HERC3 HIP1 HLCS HM13 HNRNPA1 HNRNPA2B1 HS3ST3A1 HYOU1 IARS1 IBTK IDE IL6ST IMMP2L INPP4A INPP5B
INTS6L INTS7 IPO9 IREB2 ISG20L2 IST1 ITCH ITGB3BP KAZN KIF13A KIF5B KLHL22 KMT5A KRT18 LAPTM4B LARP1B LARS1 LCP2 LDLRAD3 LONP2 LPIN1 LRIF1 LRIG2 LSM8 LY6E
LYN LYRM4 MACO1 MAD1L1 MAML2 MAP1B MAP4K3 MAPK8 MARCHF1 MARCHF7 MARK2 MAVS MBNL2 MCEE MCFD2 MDC1 MED13L MFSD12 MICU1 MKLN1 MLEC MLXIPL MPHOSPH9 MRPL13 MSH2
MSH3 MTCL2 MTDH MTHFD1L MTHFD2 MTHFR MTOR MYB MYDGF MYH9 MYL4 MYO1E MYO9A NAE1 NAMPT NARS2 NBAS NCAPG NCBP3 NCEH1 NCK2 NCOA6 NCOA7 NEBL NFATC2
NFE2L1 NIBAN1 NIBAN2 NIPAL3 NMU NOL4L NQO1 NQO2 NSD3 NSUN4 NUCB1 NUCB2 NUDC NUP214 NUP98 OAT OGDH P4HB PCBD2 PCCA PCED1B PCM1 PCYT1A PDIA4 PDIA6
PDZD8 PGPEP1 PHGDH PHKB PIK3CB PITPNA PITRM1 PKN1 PLCB1 PLEC PLEKHA5 PMM2 PMS2 PNISR POC5 POGZ POLA1 POLK POLR3B PPFIA1 PPIB PPM1E PPM1H PPP1R10 PPP6R1
PRELID2 PREPL PRIM1 PRKN PRP4K PRRC2B PSAT1 PSMB5 PSME3 PTPRC PTPRJ PTTG1IP QTMAN RAB27A RAB6A RABGAP1L RAD18 RAD51 RAD51B RANBP2 RBMX RCOR1 RCSD1 RESF1 RHOH
RNF213 RNF4 RORA RPL15 RPL18 RPL8 RPN2 RPRD2 RPS11 RPS17 RPS2 RPS8 RPSA RSF1 RTL10 RTN3 RTN4 RUNX1 SACK1A SART1 SASH1 SBNO1 SCFD2 SCMH1 SCN9A
SDCCAG8 SEC13 SEC24C SEC24D SEL1L SELENOS SENP6 SEPTIN11 SESN2 SF3A3 SGCG SHTN1 SIL1 SKA2 SKIC3 SLA2 SLC22A23 SLC25A13 SLC25A21 SLC30A6 SLC31A1 SLC38A1 SLC38A10 SLC38A9 SLC39A11
SLC6A9 SLC7A1 SLC7A11 SLC7A5 SMIM8 SMURF2 SND1 SNRPB SNX1 SNX29 SNX6 SON SORCS1 SOX5 SPCS2 SPTBN1 SRBD1 SRPK1 SRSF11 SSR1 SSR2 ST3GAL2 ST3GAL3 ST8SIA6 STAM2
STAT5A STEAP1B STRIP1 STT3B STXBP5 SUMF1 SYNCRIP TACC1 TAGLN2 TANC2 TANGO2 TANK TARS1 TASP1 TBC1D22A TBC1D5 TBL1X TBXA2R TCF7L2 TES TFB1M THADA THOC2 THRB THSD4
TMED10 TMEM120B TMEM127 TMEM154 TMEM164 TMEM181 TMEM192 TMEM267 TMEM41B TNFAIP8 TNPO3 TNRC18 TNRC6B TOM1L2 TOMM7 TOP6BL TOX4 TPCN1 TPM4 TRAIP TRAM1 TRAPPC11 TRIB3 TRIM37 TRIM44
TRIM56 TSEN2 TTBK2 TUBA1B TUT4 U2SURP UBAP2 UBE2O UGGT1 UGGT2 ULK4 UNC13D USO1 USP1 USP15 USP4 USP49 USP7 VCP VIM VPS13C VPS13D VPS35 VPS41 VPS53
VPS54 WARS1 WDHD1 WDPCP WDR25 WIPI2 WWOX WWP2 XBP1 XPC XXYLT1 YARS1 YIPF4 YTHDF2 ZCCHC8 ZFAND3 ZMYM4 ZNF100 ZNF431 ZNF562 ZNF804B ZNF83 ZNRF1 ZRANB2 ZSWIM6

Down-regulated or lower (497):
AATF, ABCB7, ABCB9, ABCC4, ABHD2, ABHD3, ABL2, ACADM, ACAP2, ACSL4, ACTN4, ADAMTS14, ADAMTS3, ADAMTSL4, ADARB1, ADGRB3, ADGRE5, AFF1, AFG2A, AGFG1, AHCTF1, AHDC1, AK1, AKAP9, ALDH1A2,
ANGPT1, ANKRD12, ANKRD17, ANLN, APLP2, ARHGAP18, ARHGAP21, ARHGAP6, ARID1A, ARIH1, ARL15, ASAP1, ASPM, ATAD2, ATF7IP2, ATM, ATP5MC2, ATRX, AXIN1, BACH2, BAIAP2L1, BAZ2A, BHLHE40, BMPR1A, BPTF,
BRAF, BRD2, BRIP1, CAB39, CAPRIN1, CCDC47, CCDC88C, CCNY, CCSER2, CD2AP, CD44, CDC123, CDC14A, CDC37, CDC45, CDCA2, CDYL, CEP152, CEP350, CHD4, CHML, CKAP5, CLIP2, CLSTN1, CLTCL1,
CMC4, CMTM4, CNNM2, COG7, COTL1, CPED1, CTBP2, CTDSPL, CTNNA1, CTSC, CUL3, CYB5R4, CYBA, DBF4B, DCAF10, DCAF6, DDX39B, DFFA, DHFR, DHX36, DLGAP3, DNAAF9, DNAJC1, DNAJC11, DNM2,
DOCK9, DOT1L, DPP8, DPY30, DSPP, DYNC1H1, DYRK1A, E2F3, ECM1, ECPAS, EEA1, EEF1D, EGLN3, EIF2B3, EIF3L, EIF4G2, ELOVL5, ENO1, ENOSF1, ENPP3, EP300, ESRRB, ESYT2, EVI5, EVL,
EXOC6, EYA3, FAF1, FAF2, FAM120A, FAM13A, FAM171A1, FAM178B, FAM193A, FAM222B, FBXO17, FBXO28, FBXO42, FBXO9, FDPS, FGF13, FHIT, FLT1, FOXK2, GABRG3, GALNT5, GAN, GANAB, GAPVD1, GATAD2A,
GATAD2B, GBE1, GCLM, GDA, GDI2, GLO1, GLUL, GMPR, GNA13, GNAS, GNPDA1, GOSR1, GPATCH4, GPHN, GRB2, GRIN2D, GSE1, GTF2E2, GTF2IRD1, H3-3B, H4C8, HBA1, HBA2, HBG2, HBZ,
HDAC1, HDAC4, HECTD4, HIC2, HIVEP1, HLA-E, HNRNPK, HOMER1, HOOK2, HP1BP3, HSP90AA1, HSP90AB1, HSPA8, HSPD1, HSPG2, HYCC2, IGF2BP3, IKZF1, INSIG1, INTS6, IPO7, IQGAP1, ITGAV, JMJD1C, KANK2,
KANSL1, KAT8, KCTD20, KDELR1, KDM2A, KDM4B, KDM5B, KIAA1958, KIDINS220, KIF1B, KIF24, KIF2A, KLHDC10, KMT2C, KMT2E, KPNA6, KPNB1, KRI1, KRT8, LAMP2, LAPTM5, LARP1, LIMS1, LMBR1, LNPK,
LRP12, LRP6, LRPPRC, LRRC8B, LSM14A, LSM2, LTBP1, LTBP4, LUC7L, MACF1, MAN1A1, MAP2K1, MAP3K14, MAPK1, MARCHF3, MARCHF6, MBOAT2, MBOAT7, MBTD1, MCAM, MECP2, MED13, MED15, MFGE8, MFHAS1,
MICAL2, MKI67, MOB3A, MON2, MROH1, MRTFA, MUSK, MVD, MYBL2, MYO1D, MYO3B, NAP1L1, NCAM2, NCKAP1, NCOA4, NDUFAF2, NDUFB9, NDUFV3, NECTIN2, NFATC3, NFIA, NGLY1, NKTR, NOL9, NPEPPS,
NRAS, NT5DC3, NUFIP2, NUP205, NUP210, NUP35, NUP58, OCIAD1, OSBPL8, P4HA1, PACSIN2, PARN, PCDHB16, PCMTD1, PCSK7, PDLIM5, PDPK1, PFKFB4, PGK1, PHF12, PHF20, PHF21A, PI4KB, PICALM, PKM,
POFUT4, POLH, POU2F1, PPIG, PPP1R12A, PPP1R8, PPP2R2A, PRKCA, PRKCB, PRKD3, PRPF38B, PRRC2C, PSMA1, PSMD5, PSME3IP1, PSME4, PTBP2, PTCD3, PTGES3, PTK2B, PTPN2, PTPN7, PTPRA, PUM1, R3HDM1,
RAB11FIP1, RAB3GAP2, RAB5A, RABEP1, RAI14, RANBP1, RANBP3, RAPGEF2, RARS1, RBM15, RBM25, RBM26, RBM33, RBM6, RC3H1, RERE, RFXANK, RHAG, RHOBTB3, RICTOR, RIOK3, RIPOR3, RLF, RNF138, RO60,
ROCK2, RPL10A, RPL27A, RPL35A, RPL6, RPLP0, RPLP2, RPS27, RPS6KC1, RSRP1, RUSC2, SAMD4A, SAMSN1, SAPCD2, SARAF, SCAI, SCARB1, SDHA, SEH1L, SEMA4B, SENP5, SERINC5, SGMS1, SIK3, SLAIN2,
SLC16A1, SLC20A1, SLC25A2, SLC25A37, SLC2A1, SLC2A3, SLC35F2, SLC38A2, SLC39A10, SLC5A3, SLC6A6, SLC6A8, SLCO2B1, SMAP2, SMARCA4, SMC1A, SMC4, SMC5, SMC6, SMCHD1, SMYD3, SNAP29, SORBS1, SORT1, SP3,
SPAG9, SPATS2, SPTA1, SQLE, SREBF2, SRRM1, SRRM2, STAG2, STAU1, STK38, STON2, STRIP2, STRN3, SUCO, SUGP2, SUZ12, SYMPK, SYNGAP1, SYNRG, TAC4, TAF1, TAF12, TAF1D, TBC1D4, TBCE,
TCF12, TCF3, TET3, TFRC, TGFB1, TGFBR3, TIAM2, TIMP1, TLN1, TM2D1, TMEM116, TMEM165, TMOD1, TNIK, TNPO1, TOMM20, TOP1, TPP2, TPR, TPST2, TRA2A, TRPC4AP, TTC17, TTC28, TUSC3,
TXLNG, TYW1, TYW1B, UBA2, UBA6, UBAC1, UBB, UBE2D2, UBE2G1, UBE2G2, UBE2I, UBE2J2, UBE2L3, UBE2R2, UBE3C, UBE4B, UBL4A, UBN2, UBP1, UBR2, UBR3, UBXN7, UGDH, UIMC1, UPF2,
URB1, USP33, VCL, WAC, WDR44, XPO6, XRCC5, YAF2, YEATS2, YLPM1, YWHAE, ZEB2, ZFPM2, ZFR, ZMYM5, ZMYND8, ZNF106, ZNF207, ZNF292, ZNF611, ZNF721, ZYX

Set: K562 ABT-737 10UM 24H
